Experiment: PPARG DEFICIENCY MOUSE GSE23421 CREEDSID GENE 1231 UP
Species: Mus musculus (genes given as human orthologs)
Database: ChEA3 benchmark signatures
Content: genes that go up after a single transcription factor is knocked out, knocked down or overexpressed (GEO study)

Genes (246):
ACOD1, ADAM18, ADAM8, ADAMTS1, ADAMTS4, ADM, AFG2B, AIF1, ALOX5AP, ANXA8, APOA1, APOA4, APOBEC1, AQP4, AQP8, AREG, ATF3, ATP12A, B3GALT5, B3GNT5, B3GNT7, BCL2L15, BHMT2, BLNK, C3AR1,
CALHM6, CAPG, CCL11, CCL2, CCL20, CCL7, CCL8, CCNA2, CCR1, CD14, CD38, CDC6, CDCA5, CDK1, CDKN3, CEMIP, CENPE, CFI, CFP, CH25H, CHRDL2, CHST4, CKS1B, CLEC10A, CLEC4D,
CLEC4E, CLEC7A, CP, CSF2RBP1, CTPS1, CXCL1, CXCL10, CXCL13, CXCL2, CXCL3, CXCL5, CXCL9, CYBB, CYTH4, DAPP1, DDX3Y, DEPDC1, DNPH1, DUOXA2, ECSCR, EGR1, EMB, EME1, EREG, F13A1,
FAM111A, FCER1G, FGD6, FGF7, FOXM1, FPR2, FUT2, GAS2L3, GBP2, GBP3, GBP7, GCH1, GEM, GNA14, GPR171, GPRC5A, GPX2, GREM1, H19, HCLS1, HIF1A, HK2, HOXA9, HOXB13, HSD3B2,
HSPA1A, HSPH1, ICAM1, IFI44, IFIT2, IFITM1, IGSF6, IL11, IL18, IL18BP, IL1B, IL1R2, IL1RN, IL22, IL33, IL33R, IL6, INSL5, ISG15, ISYNA1, ITGAM, ITGB2, ITGB8, JUNB, KCNE4,
KIF20A, LAMA1, LCN2, LCP1, LGI2, LGMN, LILRB1, LILRB4, LRG1, LST1, LY6D, LY86, LY96, MAFF, MAL, MAP3K8, MCM4, MCUB, MELK, MFSD2A, MKI67, MMP10, MMP12, MMP13, MMP3,
MSL3, MYL7, NCAPH, NFIL3, NLRC5, NLRX1, NR4A1, NTN5, NUF2, OLFML2B, P2RY10, PDPN, PILRA, PLA1A, PLA2G2A, PLA2G2D, PLA2G5, PLET1, PLK1, PLOD3, PNPLA7, PRC1, PRDM1, PRPS2, PRSS27,
PSAT1, PTGS2, PTK6, PTX3, PYHIN1, RAB32, RAD51, RAMP3, RBP1, RDH16, REG3A, RERG, RETNLB, RIPK3, RPS9, RRM2, S100A14, S100A8, S100A9, SAA1, SAA2, SAA3P, SELENON, SELP, SELPLG,
SERPINA10, SERPINE1, SERPINE2, SGO1, SH3BP2, SHCBP1, SLAMF8, SLC15A3, SLC1A1, SLC40A1, SLC5A9, SLC6A14, SLC7A5, SMPDL3B, SNAPC1, SOCS3, SPDL1, SPI1, SPRR1A, SRGN, ST6GALNAC6, STAT1, STEAP1, STEAP2, STING1,
STOM, TAT, THBS1, THBS4, THEMIS2, TIFA, TIMP1, TRIM10, TRIM15, TYROBP, UBD, UBE2T, UNC5CL, UPP1, UQCR10, USP18, UTP20, VARS1, WFDC12, ZBP1, ZWILCH
